# D399-0002

Organism: Homo sapiens
Source: Enrichr library Proteomics Drug Atlas 2023
Set type: proteins whose abundance changes after treatment with a compound
Resource: https://www.nature.com/articles/s41587-022-01539-0

Up-regulated or higher (146):
AAMDC, ABCD1, AGPAT2, AGTPBP1, AMACR, ARHGAP23, ARMC7, ASAP3, ATP2C2, ATP5F1D, ATXN1L, AURKAIP1, B3GNT2, BBS2, BID, C2CD4C, CABLES2, CASZ1, CCDC150, CDC25B, CGRRF1, CKAP2L, CKS2, CLCN2, CLTA,
CSTF2, CYB5A, CYP1A1, DAB2, DEDD2, DNM1, DOCK10, DOHH, DPYD, EIF1AY, EIF4EBP1, FAM241B, FBXL2, FMNL3, FOXM1, FURIN, FZD7, GLRX5, GREB1, H1-3, HFE, HIF1A, HIVEP2, HOXB7, HPS4,
HS6ST1, ICAM5, IKBKG, IL13RA1, JARID2, KLHL17, KSR1, LRFN1, LRRC49, LSM3, MAFF, MANEA, MAP2, MCM9, MED29, MFAP3L, MIER1, MKRN1, MXRA7, MYL3, MYL6, NAIF1, NHP2, NHSL1, NOTCH3,
NR1D2, NRBP2, NUCB1, NUP62, OGG1, OTUB2, PCGF5, PCLO, PEX19, PHYH, PI4K2B, PIH1D1, PLEKHG1, PLEKHG6, PON3, PPP1R12B, PPP1R3D, PRODH, PTK6, PTPRB, PTRHD1, REL, RGN, RGS20, RNF166,
RNF5, RPLP1, RUBCN, RYBP, SAYSD1, SERAC1, SESTD1, SIGIRR, SLC25A26, SLC38A12, SLC41A2, SLX4IP, SNX11, SORT1, SYNE4, TATDN2, TBX3, TMEM160, TMEM165, TMEM263, TMSB10, TNS1, TOMM5, TRIM23, TRIM7,
UBE2W, UBQLN1, UBQLN2, UNC5B, VMA21, VPS37B, VWA5B2, XTBD1, YAF2, YAP1, ZBTB47, ZDHHC6, ZEB1, ZIC2, ZMYM6, ZNF114, ZNF267, ZNF367, ZNF480, ZNF485, ZNF776

Down-regulated or lower (146):
- ZDHHC8 (zDHHC palmitoyltransferase 8)
- MAGEE1 (MAGE family member E1)
- SMIM19 (small integral membrane protein 19)
- TDG (thymine DNA glycosylase)
- EVI5L (ecotropic viral integration site 5 like)
- ZNF76 (zinc finger protein 76)
- DDX60L (DExD/H-box 60 like)
- VPS37A (VPS37A subunit of ESCRT-I)
- BANP (BTG3 associated nuclear protein)
- FBXO41 (F-box protein 41)
- CDK10 (cyclin dependent kinase 10)
- TWSG1 (twisted gastrulation BMP signaling modulator 1)
- PLK4 (polo like kinase 4)
- SMIM12 (small integral membrane protein 12)
- KLHL12 (kelch like family member 12)
- TMEM129 (transmembrane protein 129, E3 ubiquitin ligase)
- POLR3K (RNA polymerase III subunit K)
- ELK4 (ETS transcription factor ELK4)
- NIPSNAP3A (nipsnap homolog 3A)
- F2 (coagulation factor II, thrombin)
- DET1 (DET1 partner of COP1 E3 ubiquitin ligase)
- TBC1D22B (TBC1 domain family member 22B)
- NDOR1 (NADPH dependent diflavin oxidoreductase 1)
- ZSCAN26 (zinc finger and SCAN domain containing 26)
- TAF4B (TATA-box binding protein associated factor 4b)
- CASP10 (caspase 10)
- PIP (prolactin induced protein)
- KHK (ketohexokinase)
- VAMP8 (vesicle associated membrane protein 8)
- SYPL1 (synaptophysin like 1)
- TXN2 (thioredoxin 2)
- PUM2 (pumilio RNA binding family member 2)
- ZBED8L (ZBED8 like)
- HHEX (hematopoietically expressed homeobox)
- MICB (MHC class I polypeptide-related sequence B)
- WNT10B (Wnt family member 10B)
- SLC4A11 (solute carrier family 4 member 11)
- GRAMD2B (GRAM domain containing 2B)
- FLYWCH1 (FLYWCH-type zinc finger 1)
- MOSPD3 (motile sperm domain containing 3)
- RAET1G (retinoic acid early transcript 1G)
- KCNN4 (potassium calcium-activated channel subfamily N member 4)
- HYAL2 (hyaluronidase 2)
- VAV1 (vav guanine nucleotide exchange factor 1)
- CC2D2A (coiled-coil and C2 domain containing 2A)
- TFAP4 (transcription factor AP-4)
- ALDH1A1 (aldehyde dehydrogenase 1 family member A1)
- SPEG (striated muscle enriched protein kinase)
- NTAN1 (N-terminal asparagine amidase)
- INAVA (innate immunity activator)
- POLE4 (DNA polymerase epsilon 4, accessory subunit)
- ULBP1 (UL16 binding protein 1)
- GNG5 (G protein subunit gamma 5)
- SAXO6 (stabilizer of axonemal microtubules 6)
- TMEM9B (TMEM9 domain family member B)
- LRRC28 (leucine rich repeat containing 28)
- JRKL (JRK like)
- IFRD1 (interferon related developmental regulator 1)
- HOMEZ (homeobox and leucine zipper encoding)
- SNAPIN (SNAP associated protein)
- LINS1 (lines homolog 1)
- SIAH2 (siah E3 ubiquitin protein ligase 2)
- TNNC2 (troponin C2, fast skeletal type)
- SYTL2 (synaptotagmin like 2)
- RTN4R (reticulon 4 receptor)
- SNX15 (sorting nexin 15)
- E2F8 (E2F transcription factor 8)
- AZGP1 (alpha-2-glycoprotein 1, zinc-binding)
- FADS1 (fatty acid desaturase 1)
- ROS1 (ROS proto-oncogene 1, receptor tyrosine kinase)
- RABAC1 (Rab acceptor 1)
- TARBP2 (TARBP2 subunit of RISC loading complex)
- L2HGDH (L-2-hydroxyglutarate dehydrogenase)
- ATF3 (activating transcription factor 3)
- DTNB (dystrobrevin beta)
- SSR3 (signal sequence receptor subunit 3)
- TRIM35 (tripartite motif containing 35)
- MIB2 (MIB E3 ubiquitin protein ligase 2)
- CAPN15 (calpain 15)
- BICRAL (BICRA like chromatin remodeling complex associated protein)
- WDR5B (WD repeat domain 5B)
- ABHD4 (abhydrolase domain containing 4, N-acyl phospholipase B)
- LATS2 (large tumor suppressor kinase 2)
- TMEM40 (transmembrane protein 40)
- HSPA8 (heat shock protein family A (Hsp70) member 8)
- DUSP14 (dual specificity phosphatase 14)
- AGTRAP (angiotensin II receptor associated protein)
- PHKG2 (phosphorylase kinase catalytic subunit gamma 2)
- SGSH (N-sulfoglucosamine sulfohydrolase)
- BORCS5 (BLOC-1 related complex subunit 5)
- SPATA33 (spermatogenesis associated 33)
- ABCD4 (ATP binding cassette subfamily D member 4)
- DNAH12 (dynein axonemal heavy chain 12)
- CALU (calumenin)
- TRIB3 (tribbles pseudokinase 3)
- GDE1 (glycerophosphodiester phosphodiesterase 1)
- NLRC3 (NLR family CARD domain containing 3)
- TMC4 (transmembrane channel like 4)
- PRMT6 (protein arginine methyltransferase 6)
- MCFD2 (multiple coagulation factor deficiency 2, ER cargo receptor complex subunit)
- UBXN2A (UBX domain protein 2A)
- TK2 (thymidine kinase 2)
- PTPRU (protein tyrosine phosphatase receptor type U)
- B2M (beta-2-microglobulin)
- SESN2 (sestrin 2)
- ADGRE2 (adhesion G protein-coupled receptor E2)
- SLC61A1 (solute carrier family 61 member 1)
- SRF (serum response factor)
- MID2 (midline 2)
- GOLGA4 (golgin A4)
- RPAIN (RPA interacting protein)
- ATL1 (atlastin GTPase 1)
- NDFIP1 (Nedd4 family interacting protein 1)
- CNTRL (centriolin)
- RNASEH1 (ribonuclease H1)
- RPP25 (ribonuclease P/MRP subunit p25)
- MYORG (myogenesis regulating glycosidase)
- H3C1 (H3 clustered histone 1)
- GMEB1 (glucocorticoid modulatory element binding protein 1)
- FSIP2 (fibrous sheath interacting protein 2)
- TMEM132A (transmembrane protein 132A)
- TNFAIP1 (TNF alpha induced protein 1)
- FBF1 (Fas binding factor 1)
- DTNA (dystrobrevin alpha)
- SSNA1 (SS nuclear autoantigen 1)
- MED30 (mediator complex subunit 30)
- TRAF5 (TNF receptor associated factor 5)
- NEB (nebulin)
- TSPAN5 (tetraspanin 5)
- METAP2 (methionyl aminopeptidase 2)
- CENPL (centromere protein L)
- TFDP2 (transcription factor Dp-2)
- IRF9 (interferon regulatory factor 9)
- MEX3A (mex-3 RNA binding family member A)
- PSPH (phosphoserine phosphatase)
- PLD6 (phospholipase D family member 6)
- MED8 (mediator complex subunit 8)
- ALS2CL (ALS2 C-terminal like)
- ANKRD2 (ankyrin repeat domain 2)
- STARD10 (StAR related lipid transfer domain containing 10)
- SNRPF (small nuclear ribonucleoprotein polypeptide F)
- ELOVL6 (ELOVL fatty acid elongase 6)
- ALPK3 (alpha kinase 3)
- KDELR2 (KDEL endoplasmic reticulum protein retention receptor 2)
- FTH1 (ferritin heavy chain 1)
- EEF2KMT (eukaryotic elongation factor 2 lysine methyltransferase)
